Tres2015 GSE120898 1
Mus musculus, Enrichr library RNAseq Automatic GEO Signatures Mouse

Study: GSE120898
Set type: genes differentially expressed between conditions of a GEO RNA-seq study

Up-regulated or higher (250):
Txnip, Lamtor5, Pnrc2, Mllt3, Ogdhl, Cacna1g, Gm10509, Ly86, Wwox, Plxnc1, B230217C12Rik, Ntn1, Klhl29, Tmem209, Slc1a2, Sulf1, Zfp385b, Cib2, Dnajc12, Kcnd3, Rap2b, Cachd1, Ryr3, Klf14, Arap2,
Fjx1, Rcn1, 2610318N02Rik, Top2b, Pot1a, Arpin, Ubiad1, Adamts3, Gabrg3, Fgf10, Slc35f1, Trak1, Ptprg, Bcl6, Tlr7, Trhde, Adamts9, Lrfn2, Mgat1, Aifm2, Pcdh8, Clstn2, Trps1, Dnah2, Rapgef2,
Lrat, Vat1l, Gm28539, Stk32a, Gadd45g, Stx11, Zfp369, Marchf1, Dlk1, Wdr6, Stxbp2, Apoe, Ndrg1, Spp1, Lcorl, Lmo4, Gtf2b, Xylt1, Gse1, Cdk17, Ctsd, Sesn3, Tmtc2, Syt2, Abcg1,
Malrd1, Zkscan17, Tbc1d4, Ndrg2, Vstm2b, Mchr1, Pdgfc, Bnip3, Ccl6, Itga6, Gdap1l1, Col4a4, Zfp608, Magi1, Dcbld1, Nnat, Trib2, Epha5, Serpina9, Lyz2, Amotl1, Nt5dc3, Cdh7, Cep41, Mertk,
Apobec3, Pex11a, Arfip1, Mast4, Insyn2b, Olfm3, Gpatch2l, Chd9, Dock10, Irs1, Myh10, Nrp2, Avpr1a, Dner, Grm7, Ryr2, Hexim1, Igfbp4, Thbs1, Fcrl2, Sorl1, Dgkb, Tspan4, C1qc, Nrxn2,
Acp6, Adam12, Chrm3, Mpeg1, Cemip2, Lonrf3, Col5a2, Ephb6, Pam, Pxylp1, Astn2, Pbx1, Gpnmb, Osbpl6, Phlda1, Rab38, Acvr2a, Dync1i1, Lypd6b, Rnf122, Gfra1, Dab1, Sez6, Nrp1, Sox1,
Adgre1, Sh3rf3, Tenm3, Wls, Pak3, Cntnap4, Eda, Spon1, Ptprk, Prr15, Oma1, Ddah1, Plxna1, Kcnh7, Zbtb26, Slit2, Cort, Tlr2, Sv2c, Cnih3, Cyth1, Lypd6, Hmgn5, Arhgef26, Trbc2,
Zfp457, Abca8a, Cnp, Ubxn10, Ackr3, Adcy8, Frmd7, Pik3c3, Zdbf2, Smug1, Sh3bgrl2, Tmem237, Efnb3, Sh3bgrl, Col11a1, Nubp1, Hmga2, Pik3r1, Sorcs1, Tyrobp, Gm3695, Shisa9, Gm4335, Mxi1, Pcdh1,
Col1a2, B430305J03Rik, Pls3, Peg3, Plpbp, Id4, Mindy1, Ehd3, Tmcc3, Rbbp9, B3gat1, Igsf21, Dchs2, Sorcs3, Ext1, Trp53inp1, Plxdc2, Rps12-ps4, Msantd4, Cdh4, Cxxc4, Pid1, Btbd3, Ofcc1, Pappa,
Pou3f1, B3galt2, Auts2, Dipk2a, Cd59a, Sesn2, Bckdk, Gcm2, Zfp882, Sash1, Sdk1, Shisa4, Plxna4, Lama2, Grik4, Kdm2b, Cdh20, Grin3a, Tshz2, C1qb, CCL21C, Tmem176b, St3gal1, Rb1, Samd9l

Down-regulated or lower (250):
1700001O22Rik, A930011G23Rik, Actn2, Add2, Adgrb2, Adgrg5, Adgrl2, Adissp, Adora1, Adra2b, Ajap1, Akap12, Ank1, Ankrd6, Arhgef28, Arhgef3, Armc6, Armh4, Arpc5, Atf7ip2, Atp4a, Atp6ap1l, B630019K06Rik, BC024139, Brs3,
Ca11, Calcrl, Camkk2, Ccnjl, Cd2, Cdh13, Cdh8, Cdk20, Cdkl4, Cdr2l, Cds1, Chit1, Chrd, Chrm4, Chst15, Chsy3, Cidea, Clcn2, Cldn1, Clgn, Clmb, Cntn5, Cntnap3, Coch, Col25a1,
Col6a1, Colgalt2, Coro2a, Cpne8, Crabp1, Cracdl, Ctnnd2, Cxcr4, Dgkk, Dop1b, Dpy19l3, Dpysl4, Draxin, Dstyk, Dtnbp1, Egfem1, Emid1, Epb41l4b, Ephb1, Erf, Fads3, Fah, Fam110d, Fam163a, Fam177a,
Fam177a2, Fam241a, Fat1, Fblim1, Fbxo44, Fdps, Filip1, Fkbp1b, Fndc1, Foxo1, Foxp1, Frem3, Frmd6, Fsd2, Gal, Galnt18, Gipr, Glis3, Glt8d2, Gm14305, Gm14322, Gm5687, Gnb4, Golga7b, Gpc6,
Gpm6b, Gpr26, Grb7, Grk5, H2-DMb1, H2-DMb2, Hddc2, Hpcal1, Hs3st5, Igfbp3, Ikzf1, Il13ra1, Il2rg, Insig2, Iqschfp, Itgal, Itgb1bp1, Itpk1, Itpka, Jakmip1, Kcna6, Kcnk1, Kcnq4, Kctd4, Kirrel1,
Klhl13, Klhl14, Lamc2, Ldb2, Lmo2, Lratd1, Lratd2, Lrch1, Lrfn5, Lrrc75a, Lyrm9, Map2k1, Map3k4, Mapk4, Mboat2, Mef2c, Mfap3l, Mgst1, Mmgt2, Mmp11, Nans, Nefl, Nefm, Neurl1b, Nexn,
Nlrc3, Nme2, Npff, Nrros, Ntrk2, Ntrk3, Nuak2, Odc1, Osbpl1a, Osbpl3, Otud1, P2rx2, Pald1, Palm, Pde10a, Pde7b, Pdlim3, Pdzd2, Pip4k2a, Pitpnm2, Plcl1, Plxnd1, Pmepa1, Pou6f2, Ppm1j,
Prkcd, Prkch, Ptgfrn, Ptgir, Ptpru, Rab36, Rasal1, Rasgef1b, Rasl11b, Rbms1, Reln, Rem2, Rflnb, Rgl1, Rgs4, Rgs6, Rnd1, Rnf169, Rnf207, RP23-253I14.4, Rph3a, Rpl3, Rps6ka2, Scn10a, Scn5a,
Selenom, Selenow, Sfxn4, Sh2b3, Slc29a1, Slc35d3, Slc35f2, Slc39a5, Slc5a4b, Slco3a1, Sox8, Spata13, Spock1, Sstr5, Stk32b, Stk32c, Stra6, Stra6l, Stx1a, Syndig1l, Syt4, Syt7, Syt9, Tafa5, Tenm2,
Tes, Tgfa, Tgfb2, Tmcc2, Tmem132b, Tmem150c, Tmem200c, Tmtc1, Tnfrsf11a, Tnnt1, Tox2, Tpbg, Trim67, Tspan9, Ttll2, Tyro3, Unc93a, Vcl, Vrk1, Vwa2, Wnt11, Ydjc, Zfp521, Zfp92, Zfp984
